Organism: Mus musculus
Source: KnockTF
Method: differential expression after knockdown or knockout of a transcription factor or cofactor; direction is not given

Most changed genes, in the source's order (200):
S100a8, Gimap3, Plin3, Rtp4, Cdk18, Ebi3, Csf2, Usp18, Clec4d, Ifit3, Acvrl1, Sema7a, Xaf1, Ccl2, Selenbp1, Tnfsf14, Alk, Mx1, Irf7, P2ry2, 4930443O20Rik, Rab11fip5, Gbp2, Ltb4r1, Wnt10a,
Eno2, Pf4, Oas2, Defb14, Mx2, Popdc1, Oasl2, Bst1, Cd74, Igf2, Rab44, Ccl3, Lgals3bp, Casp4, Ccl9, Vat1, Sell, Gm15645, Fbp1, Gimap4, Or4k40, Slc67a1, Acot11, Rnf149, Myo5a,
Rasl10a, Fgd1, Fam20a, Apol9b, L1cam, Ccl6, Cdh10, Isg15, Dock5, Pla1a, Sis, Itgb4, Spmip3, Slx, Dydc1, Odc1, Rgs8, Ccl4, Abi3bp, Cd300ld, Or7g16, 2310002D06Rik, Tgm1, Adam8, Ccl7,
Or5ak23, 1700001J03Rik, Sh3bp4, Ccl25, Ambp, Fezf2, Ltb, Tmem17, Gbp3, Ptger2, Prox1, Mmrn1, Casp1, Foxo6, S100g, Tor3a, Fgf9, Coxfa4l2, Pde4a, Slc16a3, Cav2, Ifi47, Egfl7, Ifitm1, Lce3a,
Dio2, Stfa2l1, Nhlh2, Cd40, Agrp, Fads3, Lst1, Tacr3, P2ry6, Cyp4f18, Myl4, Paxip1, S100a4, Apoc2, Enpp5, Bcar3, Gm3428, Fermt1, Tgtp2, Il6, Vwa5b1, Plp2, 9430037G07Rik, Adipoq, Or10a3n,
Fetub, Hal, Tmem132e, Gm14092, Or5ac17, Cd5, Twist1, Ifit2, Ramp1, Or4k48, Lgi3, Tnfsf10, Slc9a5, 1700022A22Rik, Myoc, Id2, 1600014C23Rik, Tnfrsf26, Gm5177, C4b, Isg20, 4930444P10Rik, Etd, Nfam1, Tlr12,
Ccr5, Itgb2, Itgb3, Nlk, Ppp1r13l, Ccl5, Gm1968, Prelid2, Snx2, Or12e8, Rsad2, Vill, Pgk1, Aqp9, Ramp3, Snora74a, Ahnak, Oas1f, Or4c108, Fam81a, Or1i2, Pfkl, Hpcal1, Arrdc5, Zdhhc2,
Pdgfa, Lmod2, H2-T24, Mgst2, Hcn1, Plagl1, Ankrd60, Or5w10, Zfp352, Vsnl1, Chd5, Spp1, Plscr4, Plaur, Klhdc1, Zfp467, Pml, Camkk1, Pkn1, Stfa2, Or4m1, Rnase4, Agpat4, Gbp5, Or10u3

Perturbed factor: Tet2 (DataSet_11_160)
